EHMT2
Homo sapiens, CM4AI KOLF21J CRISPRi Gene Perturbation Atlas, Harmonizome

Up-regulated genes (294):
TOP3A, HSPB6, RAI1, ACSM1, TBC1D7-LOC100130357, SUDS3, OSTN, LY6L, OOSP1, SRRM4, ESPNL, SPDYC, POTEM, NR4A3, RSAD2, FHDC1, PRDM1, WFDC8, ROPN1L, IL1R2, IL2RB, TUBA3D, TSPAN1, ST8SIA3, COPZ2,
SPINK9, USH2A, SMIM31, UGT2B4, PSKH2, UGT2B15, CCER2, ZNF337, DPY19L1, FRG2C, ZNF385A, CCDC3, OR2A25, MIOS, MMP13, TAF9B, TRIM31, RNF183, CD27, SYCP2, MYADML2, ANKAR, ANKK1, CYP4B1, C6,
VWC2L, SLC26A4, SLCO2B1, ATP6V0A4, CYP2C19, SPTBN1, SIGLEC9, AQP6, NEURL3, ZNF441, PPP1R2C, NMI, MBD1, PRRX1, SLC37A1, HRH1, CHODL, CLEC1A, CACNA1B, ASB5, GPR12, IL12RB1, CNTN6, B3GNT8, FAM90A11,
ZBTB42, ITIH6, RFPL2, HBQ1, SHOX2, IL10RA, PHLDA1, DMP1, TPPP3, BHMT2, PATE2, ESRRB, SCAF8, TRIM60, TFF2, GDF6, MUC13, GRIN2D, UBR5, UNC45B, ZFTA, SLC12A3, DNAH8, TMEM131L, GRIN2C,
EIF4G3, NIM1K, GPR6, SHISA3, CNTF, CCL27, LTF, HFM1, ZNF664-RFLNA, WDR75, LCP1, ABRAXAS1, GYS2, STING1, KCNK9, PDHX, MTF1, MUC20, PDE7A, SMIM35, EBF3, FLI1, GRID2, CAPN9, GJB3,
TMCO4, MSANTD2, GK, CD8A, ZNF225, SNTG1, USP11, EVI2A, SHCBP1L, SYNE3, SUN3, ABCA6, CTNNA2, LCN1, ZNF517, ALOXE3, GPC5, SMYD3, CDH19, GPC6, OR2T8, COXFA4L2, ADTRP, GNA14, PTPRH,
TMEM132E, PPBP, COLEC10, DNAJC5B, MAP3K7CL, APOC4, RTN4, RPGRIP1, PRUNE2, GDPD4, CATSPER1, NOS3, ARMCX6, TIGD3, DRC11L, MX2, UBE3C, IRX1, IL17RB, C9orf43, UTRN, FAM193A, KCNJ13, MOB3B, NDP,
DIO3, KCNE1, SPATA3, DBX2, ABCA10, SAA1, CEACAM16, MEP1A, PTGS2, RBM6, GOLGA6B, TEAD1, NAA40, SST, KRTAP5-11, PRODH2, SLC22A8, VEZT, CLEC2A, LY6G6D, PLAAT2, RHCE, SF3B1, ZNF420, CAMK2N1,
TUBGCP6, TGM5, PI4KB, NMUR2, ZC2HC1B, TMPRSS6, CYBB, NAA10, ADGRA1, FETUB, PDGFRL, A1CF, ROBO2, TRPC5OS, GFI1, GLB1L2, AXDND1, PF4V1, DIRAS3, SPINK13, RTL9, NEXN, FOLR3, TEX38, EIF2A,
SLC9A3, IP6K3, TBPL2, DYNAP, ATP8A2, IFI16, CLCA4, BARX1, SLC36A2, ZPLD1, CRKL, HLA-DQA1, CYP2B6, SLC30A7, DQX1, CCNA1, THPO, EFCC1, IL22RA1, ARHGEF17, SNAI2, TNFSF15, HRG, SCNN1D, ASRGL1,
KHDC3L, CLEC18C, CNTNAP3C, MYH1, PPY, BBS9, CHRNB3, P2RY2, FBXO42, RNASE6, USP26, SLC35F4, C11orf86, ACKR1, CSTL1, MOBP, RYR2, FOLR1, ANKRD44, TNNI3K, MYH6, LRRIQ4, CARNS1, OTOF, BIRC3,
SBK2, HEATR9, NFE2, STMN2, FBXO40, ARL15, TAF7L, COX18, CAMK2A, BCL2A1, BIN2, GPBAR1, ENTPD3, PDZRN4, HOPX, TSC22D2, FAM13A, ENDOU, HCRTR2
